Organism: Homo sapiens
Source: Enrichr library LINCS L1000 Chem Pert
Set type: genes differentially expressed after treatment with a drug or compound
Resource: https://clue.io/

Up-regulated or higher (50):
ADAP1, ADAT1, ADRB2, APOA1, APOBEC3A, APOBEC3B, ART3, ASS1, ATP8A1, BLTP2, C1QBP, CCL17, CHN1, CLCN7, CNOT3, CNOT8, CYP1A2, DIPK2B, DNAH3, DPF2, ECPAS, ENPEP, ERAP1, FKBP1A, GAS1,
GFUS, H2BC11, HTR5A, HUS1, IFI44L, IGKC, IL22RA1, ITGB5, KCNMA1, KDM5B, LHCGR, MSX1, NPHS1, OR10J1, PCCB, PIGF, PPP1R13L, PRDM4, PTMA, SUPV3L1, TCF12, TDRD3, UBR7, ZNF329, ZNF821

Down-regulated or lower (54):
BICD2, DNAH6, RPL18, NPR2, CALU, PPP2R5B, C5, ZNF586, VCAN, HCG4B, TSKU, CREBL2, CCR9, AQP1, CLEC16A, RFX1, KLHL21, MNAT1, CASP3, AP3S2, FKBP4, CA4, GORASP2, HDAC6, BAIAP3,
FOXF1, EDA2R, SOX11, JPT2, DNAJC4, CRYGC, ARID5B, IGFBP1, ADAMTS7, COPZ2, UGCG, PLXNA1, MYL9, OXA1L, ELOC, SMNDC1, IPO9, CCKAR, ARHGAP35, IKBKE, CARMIL1, CRBN, IKBKB, BBX, PPP1R17,
SPAG7, NRG1, ATP2B3, DNAJC16

Gene set: CPC006 RMUGS 6H-16-hydroxytriptolide-0.08
